Silenced gene: BRIP1
Species: Homo sapiens
Database: CM4AI KOLF21J CRISPRi Gene Perturbation Atlas, Harmonizome

Up-regulated genes (529):
ABCA1, ACAP1, ACTR5, ADAM11, ADAMTS5, ADGRG1, ADRA2B, AIM2, ALKAL1, APEX2, APLP1, APOB, APOBEC3D, APOL6, ARHGDIA, ARMC7, ARMH1, ARNT, ATL1, ATOSA, ATP6V1E2, B3GNT4, BAAT, BARX1, BBS9,
BEND5, BGN, BLOC1S2, BLOC1S3, BMI1, BORA, BRCA2, BRD3, BRICD5, BRWD1, BTBD1, BTG2, C11orf96, C14orf93, C15orf61, C16orf86, C16orf89, C19orf81, C1orf94, C2CD2L, C2orf80, C4orf46, C6orf163, CA10, CACNA1E,
CACNB3, CAPN11, CAPZA2, CARD6, CARMIL2, CBARP, CCDC148, CCDC167, CCDC172, CCDC62, CCDC78, CCDC85A, CD163L1, CD300A, CD38, CD58, CD79B, CDC14B, CDC42EP4, CDH17, CDK16, CDKL4, CDX4, CFAP210, CFAP263,
CFAP57, CHADL, CHRDL1, CHRNB4, CHST15, CHST3, CIBAR2, CLASP1, CLCNKA, CLEC18B, CLN5, CLSTN2, CLTRN, CNR1, CNTD1, CNTNAP3B, COL24A1, COL28A1, COL6A3, COX4I2, CPAMD8, CPLX1, CRX, CSPG4, CSRP1,
CXCL5, CYB5R1, CYB5R5, CYP2C18, CYP46A1, CYP4F12, DACT2, DCAF12L2, DCDC2B, DCP1A, DCST2, DCX, DDX60L, DGKG, DISP3, DNAI2, DNAJC28, DOK1, DOK7, DPPA2, DPPA3, DPY19L2, DPYSL4, DRC12, DRP2,
DSCAM, DUSP10, DUSP2, EBI3, ECSCR, EEF2, EFNA3, EIF4E1B, EIF4EBP3, ELAVL3, ELMOD1, ENKD1, EPB41L4A, EPHA5, ERAP1, ERCC1, ERI2, ERICH2, ERMN, ERRFI1, ERVMER34-1, ESRRB, EVI2A, FADD, FAM186B,
FAM50B, FANK1, FAXC, FBP2, FBXL19, FBXO48, FBXW8, FEM1C, FGF11, FGF20, FLCN, FLT3, FOSL2, FOXB1, FOXO4, FRK, FTCD, FUT4, FXYD3, GATA2, GBE1, GDA, GDF15, GDF6, GFAP,
GFRA2, GGACT, GLI1, GLOD4, GLYATL1, GLYATL2, GNAS, GNGT2, GOLGA5, GOLGA7, GOSR2, GPATCH3, GPR141, GPR183, GPRIN1, GSTT2B, GTF2A2, GTF2H2, GTPBP4, GUCY1B1, H1-1, H1-4, H2AC14, H2AC4, H2BC21,
H3C6, H4C5, HEBP1, HFE, HHAT, HMGA1, HMX3, HORMAD2, HPCAL1, HPD, HSPA12B, HSPA4, HTR2C, HTRA3, HYAL3, HYPK, IAPP, IFT56, IGF1, IGF2R, IGSF11, IGSF5, IL17C, IL20RB, INHBE,
INPP5D, IPO4, IPPK, IQCE, ISM1, ITPK1, KCNA3, KCNJ8, KCNQ4, KCNV2, KCP, KCTD16, KHNYN, KIF26B, KITLG, KLHDC8B, KRABD3, KRT7, LAMB2, LAT2, LEAP2, LGALS7B, LGR6, LIMS2, LIN28B,
LLPH, LMAN2L, LMNB1, LOC122539214, LOC124902694, LOXL2, LRTM1, LTB4R, MADCAM1, MAGEB3, MAPK4, MAPK7, MARCKSL1, MED18, MEMO1, MGAM, MIA, MIIP, MLF1, MLKL, MMD2, MMP11, MMP28, MORC4, MPDU1,
MPND, MPP4, MPZL3, MRPL32, MTHFSD, MTMR11, MUC4, MVK, MYO3B, NAALAD2, NAALADL1, NCDN, NCR1, NCR3LG1, NDST3, NEIL3, NEMP2, NFAM1, NFATC1, NIT1, NLRC3, NLRP12, NMI, NOP16, NOS1,
NPHP1, NPTXR, NPY5R, NR1D1, NRG2, NRSN1, NT5M, NUDT15, NUDT4B, OMA1, OPALIN, OPRK1, OR2A7, OR2AT4, OSBPL10, OTOGL, OTUB2, OTX1, P3H3, PACC1, PADI3, PADI4, PAQR6, PAX5, PCDHB15,
PCDHB6, PDE6D, PDIK1L, PDP1, PET117, PGCKA1, PHYHIPL, PIK3R2, PKHD1, PLA2G4B, PLAGL2, PLD1, PLK3, PLN, PLXNA3, PNMA2, PON3, PORCN, PPID, PPP2R5B, PRAF2, PRB3, PRDM11, PRICKLE3, PRKCD,
PRKCI, PROM2, PROS1, PTGES3L, PTPN18, RABGGTA, RABL2A, RAD51C, RANBP10, RBM11, RECQL4, REP15, REPS2, RGL2, RGPD1, RHBDL2, RHCE, RHOT2, RIPOR1, RNF112, RNF6, RNFT1, RP2, RPGRIP1, RPP14,
S100A2, S100A6, SACK1E, SARS2, SCGB1A1, SCML1, SCX, SEC11A, SEC14L6, SEMA3B, SEMA6A, SEMA7A, SERHL2, SFTA2, SH2D2A, SH2D3A, SH3GL1, SH3GL3, SIDT1, SIM2, SIRT6, SKA1, SLC10A4, SLC12A1, SLC16A13,
SLC17A1, SLC22A2, SLC2A6, SLC35A2, SLC5A5, SLC9A9, SLCO3A1, SMAD9, SMARCC1, SMCO2, SMPD2, SMYD2, SNX9, SPACA6, SPACA9, SPATA2L, SPDYE2, SPDYE21, SPESP1, SPIN4, SPMIP8, SPN, SPTB, SRRM5, STAR,
STK24, STOML2, SUMO4, SYNDIG1L, SYNM, SYS1, TAB3, TAF1A, TAF6L, TBC1D26, TBC1D8B, TBKBP1, TBX6, TBXAS1, TEKT2, TENM3, TENT5C, TEX261, TFAM, TGFB1, TGFB2, THRSP, TIMD4, TIPARP, TLCD2,
TLE1, TLE4, TMEM144, TMEM17, TMEM170B, TMEM185B, TMEM196, TNFAIP6, TNFRSF10C, TNFRSF21, TNFSF10, TNNT2, TOMM40L, TOX2, TP53, TRIM17, TRIM35, TRIM41, TRIM54, TRMT10A, TRMT9B, TRPT1, TSPEAR, TTC22, TUBB2B,
TULP1, U2AF1L4, UGGT2, UNC50, UNC5B, UNC5CL, UNC5D, USP2, USP27X, USP30, VENTX, VEPH1, VMAC, VSTM4, VWA5B1, VWF, WASHC3, WDR49, WDSUB1, WLS, XCR1, XKR4, XPOT, YIF1B, YJEFN3,
YOD1, YTHDF3, ZDHHC15, ZDHHC23, ZNF14, ZNF154, ZNF221, ZNF227, ZNF230, ZNF276, ZNF283, ZNF410, ZNF440, ZNF443, ZNF528, ZNF576, ZNF630, ZNF641, ZNF682, ZNF747, ZNF804A, ZNF805, ZNF852, ZNF860, ZNF865,
ZNF90, ZNF91, ZNHIT2, ZXDB
